Gene set: ELOF1
Organism: Homo sapiens
Source: Harmonizome dataset CM4AI KOLF21J CRISPRi Gene Perturbation Atlas
Set type: gene perturbation
Association: gene-gene perturbation associations by differential expression of gene A following perturbation of gene B
Measurement: gene expression by RNA-seq
elongation factor 1 homolog (S. cerevisiae).  (NCBI Entrez Gene Database, 84337)

Increased expression (282):
AIFM3, GOLGA6L7, DLL4, TRIM29, FABP12, AQP4, CALR3, SLC2A2, CCNB3, GNAT1, PSORS1C2, LTBP2, RTBDN, CNTFR, SMCO1, ABCC3, SLC5A9, FKBP1C, ENTPD3, RIN1, SMIM47, EBF2, DEFB131B, DLX2, SBNO2,
ZNF560, CYP2A13, PEAR1, MAGEA9, DRICH1, TBX15, GLYAT, OR2B6, NCF1, GPR151, EHD3, TM4SF20, CD160, CNTNAP4, BSND, PAX3, IL2RB, DIO1, ZFAND5, MRC1, CPLX4, SP6, FAM181B, C6orf89, CYP4A22,
SLC10A6, SGCA, SPDYE11, DLX4, TUBB1, GIMAP4, REN, SP5, SLC39A4, C11orf87, TRPV5, B3GALT2, TNS4, RGPD4, RLN3, ASB16, SPMAP1, MGAM, PLN, PDC, C20orf202, TMPRSS3, RPS4X, OR52K2, FOXC1,
MROH5, VCX3A, MCHR1, PHF24, STYXL2, DRC5, PNMA6F, THSD8, NOTCH2NLB, NPIPA6, H3C13, IHO1, CFAP276, CBY2, DNAI7, C6, SAA1, FAM90A26, SLFN11, COL20A1, SOX1, MYBPHL, RASL10A, NR3C1, SLC6A2,
ZNF503, USP26, CFHR5, GPR6, LOC124901872, PDE1B, AWAT1, TFEC, DNASE2B, MSX1, CD48, THPO, CYP2F1, C4orf17, PTPRH, NSMAF, ZC2HC1B, ALAS2, LCNL1, KCNJ16, TF, VWA3A, NIM1K, NOS2, TP63,
FUT6, NT5C1B, LAMP5, LAMP3, TRPM1, PSKH2, CFAP61, HK3, SAMD7, DCAF12L2, DUSP26, PCDHGB4, VWA7, NACA2, AGR2, ACSM1, ANKS4B, KLK12, LPAR5, PLGLB1, PCDHA11, PALMD, SYTL3, TMEM45B, TCP11X1,
POPDC2, MEIS1, MROH2A, IL26, GHRH, NPC1L1, AP3M2, C10orf105, TIGD3, STRC, R3HDML, NFE2, LY6G6C, OTUB2, ESAM, TMEM88, ITPKA, ERICH3, EDN3, C4BPA, CPA5, CRYBB3, TGM7, S100Z, IL33,
TNMD, SERPINB3, MYOZ2, SNX5, AADACL3, TUBB2B, STX16, SLC38A7, CSNK1G3, GOLT1B, RND3, EYA1, KIAA1549, PRPF19, PARP1, FSD1L, VASN, SLIT1, MUCL3, RPS12, TRMT13, SEZ6, SYAP1, AHSA1, EVI5L,
STXBP3, PLEKHG3, PARD6B, PLAT, FNTA, PNLIPRP2, MOB1B, ACTN1, IGSF11, ITGAM, FAM222A, HACE1, CCDC32, CCDC6, CCND2, PDLIM2, MTA2, CENPV, POP7, FDX2, DDX19B, DYNLT3, FAM193B, THOC1, ZSCAN12,
CARD10, NUDT4B, PIK3C2A, MED6, NAGLU, COQ10B, TTC9, DCUN1D4, FAM171A1, ATP7A, CDPF1, JAK1, TST, ARG2, ARHGAP39, PPFIBP1, CIB2, ADGRA3, ZNF608, EMX1, ZNF529, TMC6, ODAD2, PHF13, COA3,
ELOA, ADAMTS18, SLC9B2, ARPC4, WDR48, RPLP0, WIPI1, MUTYH, DDX19A, RHOC, H2AZ2, CYB5R5, FAM117A, ACCS, CREM, TMEM59L, IQCB1, BAG4, IER3, UBP1, ARID2, COL25A1, CLIC1, SCN5A, PIR,
HEXA, NUDT4, NUTM1, DNAAF19, AGBL4, DNAJC3, HERC1

Decreased expression (180):
PMFBP1, VEGFD, LRTM1, MYT1L, NPY, PDE6G, SPX, CAMKMT, ZDHHC11B, IL18, ANK2, ZNF804A, ARSA, CCDC3, GYS2, ABTB1, SNTG2, SV2C, TRPM3, LY6G5C, SCRG1, MAPK11, ANXA7, PAG1, ZNF404,
NR1I2, OR2A14, COG5, MTMR11, CHADL, RNASE1, AMIGO1, PCDHA1, LRRTM2, AZGP1, PLD6, MTX2, NOD2, IP6K3, CPT1B, ITPRID1, LOC122526780, RAPGEF5, FOXA2, CIITA, GRIN3A, CRYBA1, PHIP, E2F2, RHBG,
GLRX3, DIAPH2, PBX1, TSLIG3A, PRICKLE2, TSPAN12, DYNLT2B, GIPR, VPS50, TMEM62, ASXL3, RTP1, PIGA, TYMP, TMEM167A, CCDC110, ELOF1, TBC1D30, NCBP2AS2, ENTREP1, TFAP4, LARS1, LRP2BP, ZNF605, CADM2,
FAT4, LRRC37A3, ZBTB8B, RPS27A, CAMTA1, XPOT, AIG1, COPS8, IFT25, PRRG4, PRSS8, SYN3, CADM1, FBXL7, NRIP2, NAV3, TDRD12, CRYZ, TUNAR, S100A10, USP6, SFR1, STK11, CSNK1G1, TRIM11,
TTC1, EIF2S2, TNRC6A, FAR2, TSGA10IP, GATM, MRPS16, CKAP4, NUP205, KIAA1614, ATXN7L2, MTNR1A, ZBTB7B, WSCD1, LRRN3, KDM4C, PTGES3, HIGD2A, PTPRG, TMPRSS9, TTC27, ANKRD30BL, CLNS1A, EPDR1, SMIM20,
ETFRF1, TLCD2, CTNNA3, CHFR, PCNX2, ITM2B, CLYBL, B3GALT1, RPL37A, DNAH14, HHIPL1, ANKLE1, POU6F1, NFKB2, DEGS2, GLB1L, PLPPR4, FAM24B, UBE2D4, CNRIP1, PRRC2C, DYNLL1, COL14A1, B4GAT1-DT, CSF2RA,
ACTR6, REV1, CDC42BPA, MORF4L1, CDC6, KCNJ3, DTWD2, CBLN1, DCLK2, IKBIP, NEIL3, PADI2, CDC42EP5, PPP2R2C, SLC2A3, GOPC, VAPB, NACA, SEMA5A, SLCO3A1, KIAA1217, PLA2G3, ATG4B, CCNI, SHFL,
NDUFC2, RBPJ, PLXDC2, MRPS35, NLGN1
